# AMG-900

Organism: Homo sapiens
Source: Harmonizome dataset LINCS L1000 CMAP Chemical Perturbation Consensus Signatures
Set type: small molecule perturbation
Association: gene-small molecule associations by differential expression of gene following small molecule perturbation
Measurement: gene expression by L1000 assay

Increased expression (8):
- MT2A (metallothionein 2A)
- MT1X (metallothionein 1X)
- MT1HL1 (metallothionein 1H like 1)
- HMG20B (high mobility group 20B)
- MT1H (metallothionein 1H)
- MAGEA10 (MAGE family member A10)
- MT1E (metallothionein 1E)
- RRS1 (regulator of ribosome synthesis 1)

Decreased expression (7):
PUF60, MAP7, COPS7A, PARD6B, DNAJA3, GMEB1, ULK4
